Organism: Homo sapiens
Source: Enrichr library L1000 Kinase and GPCR Perturbations
Set type: genes differentially expressed after knockdown, knockout, mutation or overexpression of the named gene
Resource: https://clue.io/

Up-regulated or higher (300):
MIEF1, RPL3, ZNF205-AS1, PDCD6, MYB, NDUFAF1, WAS, TBX6, CSH2, DAXX, MED31, HIF3A, POLDIP2, RNF14, SYT2, PPP2R5D, CSNK2A1, IQSEC3, CACNA1D, TTPAL, NSA2, SLC30A5, ARHGAP4, SIX5, FJX1,
FBXO22, SLC15A2, MRPL4, DHPS, ATP5PO, TRAF4, RCHY1, SERTAD2, CCNT1, SIK3, SYT17, SAMD14, ACBD4, ZNF688, GBE1, ZNF493, PLPPR4, MZF1, BRD1, FAM222B, MGC2752, FOXD3, SLC10A2, QSER1, WDR45,
BFAR, CCPG1, SMAD5-AS1, MFN1, LUZP1, LRRC40, BNIP1, RDH11, MTAP, SYF2, NT5C2, RFX7, COQ9, TAT, KLHL21, PTCH2, GALK2, ITGB4, GAREM1, PNPLA2, CRAT, NBR2, ZNF552, SCP2, SPIDR,
TSHZ2, BAHD1, CBR1, ZNF467, ZNF770, PSMB3, MEG3, PIK3C2G, ACSBG1, GC, SP2, CSF3R, CYP4F11, TRADD, SERPINB8, MRS2, ZBTB18, DRC3, KAZN, ATP5F1A, HS3ST3B1, URGCP, MRM1, LIN7C, ELOVL5,
VPS33A, CCNO, MSRA, ORMDL2, DCAF13, METTL1, ZNF7, ZNF354A, COQ4, RMND5A, NPTN, SPR, RAP2B, TNFAIP2, SEC24B, RAB20, HCCS, MAP2K5, TOB2, MPG, RARA, TSPAN32, LOC100506168, ANAPC13, MARS1,
DOC2A, RRN3P1, MYF5, SS18, LAMTOR5, CBLN1, ACSM1, MTOR, METTL9, TP63, NDST1, IL20RA, GCGR, ZNF200, CLDN1, IFI44, MTHFD2L, ATP5PD, STARD8, RTL8C, SEMA3F, SLC38A10, FAABTP, POLG, PDE6B,
SERHL2, H4C8, PDSS1, GNL3LP1, DCTPP1, ZBTB43, GPATCH8, COPE, CNPY2, MRPS7, CNOT8, RPS3A, ZNF480, CD70, HPS6, HIGD1A, CLCNKB, PNRC1, NCLN, RTCA, ZFHX2, ITIH3, MRTFA, RAD50, PIP,
ZNF821, UBTD1, B9D2, RFX3, NR1H4, TIMM44, AKIP1, KCNG2, ZNF277, SRSF8, SMIM8, BCO1, SKIC8, NABP1, CCDC106, TTC12, CFAP70, M6PR, NR2C2, GPR135, HBS1L, PLCB3, BCL2, MTMR3, PCDHA5,
PEX12, FOXO4, PKN1, HYI, OBSL1, CEACAM4, FBXL18, NPR3, GALR2, RBMS2, FAM174B, RPLP1, SEMA4G, CHMP1B, ALG6, HK1, CDC73, ERBB3, CHD9, IL15, LIN37, DBP, MYCN, ZIC4, TPT1,
ZHX3, TBC1D22B, UBQLN2, RHOV, MUC6, PRKACB, AFF1, OR7C2, WDTC1, ETAA1, RPL9, NXF2, PIGF, IREB2, TEC, JHY, AOPEP, DDIT3, DRICH1, NPEPL1, ZNF787, ECSIT, GADD45A, KLHL7, C3orf36,
FAM20B, SFXN3, RBM22, MSL1, BIN3-IT1, FER, FBXO42, FAF2, UNKL, COA7, NOTCH2, MTF1, LYRM2, TMEM151B, KHNYN, MYO5C, MMP27, WIPI1, GTF2B, CCDC181, ZNF384, RPL38, ADGRL4, LOC145678, RAB14,
GFOD1, PRDM8, NTRK1, MNAT1, VPS39, RARB, RPL37, PIGV, ATP10A, ITPA, MEN1, VIPAS39, BICRA, PTENP1, WFS1, LACTB2, KCNH4, CFAP298, TXNL4A, FBRS, CRK, ABO, OGFOD3, RBM34, DBF4B

Down-regulated or lower (300):
ABI3BP, ACTR5, ADAM18, ADAM19, ADAMTS20, ADCY10, ADM, ADM2, ADPRM, ADRA1A, ADRA1B, AKAP5, AKIRIN2-AS1, ALK, ANKRD26, ANKRD36BP2, AOC4P, AP3M2, ARHGAP1, ARMC9, ASAP1-IT1, ASIP, ASMTL-AS1, ASTE1, ATG10,
ATXN7L1, B4GALT2, BACH2, BRD4, BTBD8, BUB1, C14ORF56, C14orf93, CABP5, CACNG3, CBLB, CCDC82, CCL17, CCL24, CD28, CDH8, CDHR2, CHAF1A, CHRNB3, CHRNE, CLCA3P, CLCN5, CNKSR2, CNTN5, COL6A1,
CPD, CPN1, CRLF2, CRYBA1, CSNK1G2, CTAG2, CTAGE11P, CTSV, CYLC1, CYLC2, CYP3A4, CYSLTR1, DCC, DELEC1, DIAPH2-AS1, DKFZP434C153, DMP1, DNAJC7, DNMT1, DOCK1, E2F1, EDIL3, ELAC1, EML1, ESF1,
EXOC6B, EXOG, EXTL3, F2RL2, F2RL3, FAM162A, FAM186A, FARP2, FBXO40, FHL3, FLNB, FOXE3, FOXM1, FTSJ1, FZR1, GABRR1, GLRA3, GNB1L, GNGT1, GP6, GRIN2D, GRK3, GRK4, GRTP1, H4C1,
HERC3, HIRIP3, HMGB1, HRH1, HUNK, IFNA16, IFNA5, IFNA8, IKZF4, IL17A, INPP5B, INTS6, ISYNA1, ITGAE, JPH2, KCNJ13, KCNK13, KIAA0408, KNL1, KRT32, KRT8P12, KRTAP4-7, KRTAP9-9, LAPTM5, LCT,
LHX5, LINC00588, LINC01587, LMO7, LOC339290, LOC400084, LOC57399, LPAL2, LRRC14, LRRC20, LRRK1, LTBP2, MAP3K10, MAPKAPK2, MAU2, MCRS1, MCTS1, MED12, MED22, MEST, METTL22, MGAT5, MGC4859, MIA, MIA2,
MIS18A, MLNR, MOBP, MOGAT2, MTMR7, MUSK, MYEF2, MYRF, NACAD, NAG18, NCAM1, NCAPH, NEK3, NPAT, NR1I3, NR2E1, NRDE2, NTSR1, NUDT7, OPN1SW, OR11A1, OR2B2, OR7E87P, OSBPL7, PARP11,
PBOV1, PCDHA2, PCDHB17P, PCSK1, PDC, PDE11A, PDE12, PDE6C, PDE6H, PDPR, PEG10, PGK1, PHAF1, PHB2, PI15, PICALM, PIDD1, PKD2L2, PLEK2, PLOD3, PLXNB3, PMM2, PNLIPRP2, POLM, POM121,
POU6F1, PPOX, PPP2R3A, PRPF6, PRR16, PSMD7, PTGER3, PTH, PTPN22, PTPRC, PTPRJ, PTTG2, RAB33A, RAB40AL, RAC3, RAD51D, RAD54B, RARS2, RBM8A, RBMXL2, RCBTB1, RFPL3S, RGS3, RIPOR1, RPL19,
RRM1, RRM2, SAYSD1, SCEL, SCN1B, SEPTIN10, SGCD, SHOX2, SIKE1, SKIL, SLC12A4, SLC17A2, SLC18A1, SLC22A11, SLC2A1, SLC37A1, SLC4A10, SLC4A5, SLC4A7, SLC66A3, SLC6A5, SLCO1A2, SMYD5, SPHK2, SPICE1,
SPO11, SPP2, SRPK3, SRRT, SRY, STAMBPL1, TACC1, TAF6, TAL1, TAS2R7, TAS2R9, TBC1D29P, TEF, TEX12, TEX15, THNSL1, THOC1, THYN1, TMEM109, TMEM144, TNR, TOP3A, TRAF2, TRAPPC12, TRIM48,
TSR2, TSR3, TUBG2, TUT7, UBQLN3, UNG, USH2A, USP10, USP53, UXT, VIP, VPS9D1, WIPF1, ZFHX4, ZFP37, ZNF141, ZNF268, ZNF3, ZNF355P, ZNF385D, ZNF41, ZNF507, ZNF695, ZP2, ZPR1P1

Gene set: MRGPRD knockdown 96h A549
